# CPC001 VCAP 6H-peucedanin-10.0

Organism: Homo sapiens
Source: Enrichr library LINCS L1000 Chem Pert
Set type: genes differentially expressed after treatment with a drug or compound
Resource: https://clue.io/

Up-regulated or higher (14):
CCL5 CDKN2D CEBPZ CROCCP3 DBP DPY19L2P2 DTNA HAVCR1 ITGBL1 KRT4 REEP5 SKIC2 SLC25A46 TADA3

Down-regulated or lower (9):
- BRCA2 (BRCA2 DNA repair associated)
- CR2 (complement C3d receptor 2)
- CELF2 (CUGBP Elav-like family member 2)
- AGK (acylglycerol kinase)
- ATP2C1 (ATPase secretory pathway Ca2+ transporting 1)
- FLNA (filamin A)
- RAB27A (RAB27A, member RAS oncogene family)
- ASGR2 (asialoglycoprotein receptor 2)
- BBX (BBX high mobility group box domain containing)
